Organism: Homo sapiens
Source: Harmonizome dataset NIBR DRUG-seq U2OS MoA Box Gene Expression Profiles (part 1 of 2)
Set type: drug perturbation
Association: gene-drug perturbation associations by differential expression of gene following drug perturbation
Measurement: gene expression by RNA-seq

Increased expression (1002):
ZNHIT1, TMSB10, SERF2, LCE1C, GPX1, EGR4, RPLP2, LGALS7B, RPL28, RPS19, PHLDA2, RPS15, UBA52, UQCR10, HBA2, DLL4, RPS11, DISP3, FOSB, IER3, COX6A1, POLR2L, CD63, CDK2AP2, PASD1,
RBM8A, DCXR, CST3, GDF15, MDH2, RPS2, UBL5, FAU, SERTAD1, PRDX1, FAM110A, HBA1, NDUFA13, PRDX5, DDOST, GSTP1, ATOX1, TMEM208, LSR, SMPD3, RNASEK, LCE1B, SSR4, GAPDH, MLEC,
GRN, CHGA, S100A6, RPL35, SF3B5, TNFSF9, MYCT1, S100A9, FDXR, COX6B1, TUFM, S100A13, GALR2, TBCC, GADD45B, TUBA4A, EGFL7, GCNA, SPINK1, PRMT1, CHPF, LY6E, TIMP1, RPL10L, LRPAP1,
NXF1, RPS9, CEBPB, UROD, RPL37, SELENOK, BLVRB, ATP5IF1, FRG2, CXCL3, CLDN6, YIF1A, AADAC, CCN2, PSMD2, ENDOG, PLK3, IGFBP6, ARL14, FAM185A, RNF181, GPX4, CRABP2, EEF1D, HLA-B,
OAZ1, HLA-A, BUD23, UBB, B2M, AVPI1, SELENOM, CD40, MT3, HLA-C, HEXIM1, SCAND1, CD320, LRATD1, MYDGF, SNAI1, CYP4F3, PSMB6, BBC3, TUSC2, EMC3, FKBP2, P3H1, TMBIM6, ELOB,
ISG15, CNPY2, SLC6A8, SPHK1, MZT2B, C5orf46, FXYD5, ATP6V1E1, PPIB, PGF, UFM1, COX7A2, IFI30, NOP16, SERPINA6, MZT2A, PPP1R15A, ACAA1, RPS21, RPS10, PFDN5, TIMM8B, TSPYL2, MICALL2, SUPT4H1,
APLP2, OST4, FRG2C, NDUFA6, MMP3, DDIT3, FNDC11, C11orf96, HIGD2A, SMTN, IER3IP1, NECTIN2, TIMM10, AGPAT2, PCDH8, PCSK1N, GAL3ST1, CHST12, CTSL, ERO1B, RPL18A, NENF, FSTL3, C19orf53, SPANXB1,
EMILIN2, SGK1, AREG, TMEM101, ADM, CHST8, TECR, IRF3, VASN, RPLP1, PSMB4, UQCRQ, RPL19, MANF, SOD1, EXOSC4, MMP10, IER5L, WDR45, EEF1AKMT4, RRAD, ATP5F1E, DPM3, CHMP1B, KISS1,
PLCD1, PTTG1, BCKDHA, CYSRT1, PIGT, RPL29, CKB, RABAC1, AUP1, TIMP2, UBALD2, GAST, ZFAND2A, MUC2, SLC18A3, KCNF1, SAP18, SLC30A3, GET3, SOD2, DDTL, COPE, COX7C, AAMDC, NME1,
BAMBI, HLA-E, FOS, ATF3, TMED1, PSME2, MRPL51, PLIN5, MICA, CEBPD, NDUFB2, GADD45A, TAF13, ARPC5L, TNFRSF10B, TUBB2A, RPS24, BLCAP, PPY, ZNF844, CRTAC1, EPHB3, EMC4, PLAUR, PRDX4,
CTSA, ALLC, TENT5C, RGS16, RPL41, MSX1, PAEP, EIF4A1, RSL24D1, CTSV, SPANXA1, SAP30BP, ING1, MAP1LC3B2, TMEM258, CD44, SHISA2, LCE1E, HOXA5, ATP6V0B, ATG2A, IL32, PHPT1, TOR1B, ATP5PF,
ISOC2, ADAMTS17, COXFA4, CLU, IFITM3, TMEM59, XAGE1A, CGGBP1, DHX38, MAP1LC3B, TMA7, LOC102724023, SMPD1, EIF3K, FLNA, AURKAIP1, CSTA, PADI4, TRO, KRT17, COXFA4L3, PMAIP1, SLC12A4, RAB24, FUCA1,
PRADC1, GSTZ1, C14orf119, OTOS, COX6C, COPS9, PIMREG, WDR46, DDX24, ARC, NME1-NME2, ATG12, TMEM229B, RAD51C, DNHD1, CHMP2A, IGBP1, FST, CD59, RAET1G, EPHA2, CFAP20, MMP9, HBEGF, PLA2G15,
ZNF460, LAMTOR5, SLC9A1, AP3B2, RET, SRP14, DDX49, GNAS, DCAF7, PHETA1, ACADVL, MIB2, CTSB, OVOL3, EIF1AD, TVP23C-CDRT4, EHD1, PSMB3, CYTH2, NDUFA2, GOLT1A, PTX3, QSOX1, FZD8, NGF,
TRAPPC6A, NDUFB9, POLR2H, DCDC2C, GPNMB, ATP5MG, GPX3, RBP5, TSPAN4, DGAT1, TSC22D1, HMOX1, RPS27, OVGP1, AHSA1, DHRS3, MOCS3, ZNF280A, CITED2, FSCN1, RBM38, ABL2, LMF2, SLC38A1, COL17A1,
ASF1B, C8orf33, NGFR, ERN1, EMC6, LAMA2, CDKN1C, TMEM147, MXD4, TMPRSS9, TGFB1, TTC9B, NDUFB8, ATP1B2, DYNLL1, VGF, FGFR3, SERPINE1, HSPA6, C1S, ZFPM1, ALKBH7, BRMS1L, DMAP1, MAFF,
PMEL, MARCO, RPL39, PAGE2B, NDUFB6, RPS29, AEBP1, TPO, SCRT1, AKAP8L, NFKBIE, PAGE2, CHST2, TENT5B, RHBDD2, FAM32A, HEXA, HIRIP3, DAGLB, COX4I1, P3H3, ZNRD2, PRAF2, ZNF394, SEC61G,
ZNF296, PCED1A, SERINC3, MAGED2, MDGA1, CCDC142, VIPR1, CYB5R1, P4HTM, CCNL2, CREB3L1, NDUFV1, GPR87, MAP2K3, EFNB1, ADRB2, LY6K, IFI6, DDB2, TENT5A, TMEM203, DNAJC4, TMEM205, TFIP11, EIF2B2,
MED29, ICAM3, FAM120C, IL23A, DNAJA2, EGR1, CRELD2, DPCD, NOSIP, RPL15, DRC9, CCM2L, COL22A1, CERS6, MRM3, GSTM3, CXCL8, ISCU, EIF4A3, TOR1A, MDH1, POFUT2, FAM222A, OXLD1, KCNAB2,
HAPLN3, ACHE, GRIK5, SEC14L2, RNF138, OCIAD1, PFKFB4, DPYSL4, ANKRA2, TMEM115, ZNF267, ARF4, C12orf60, ZNF550, COLEC12, PI4K2A, ACTN2, GAA, MORC2, LMAN2, ALG3, ZNF582, NEURL2, TMC6, FOXO4,
TRIML2, CHI3L2, RND1, RFXANK, VWC2, SRSF8, MAP1S, ACTA2, LOC112694756, CYLD, USP11, WDR25, IPO4, ZMAT3, PTRH2, TSGA10, HCFC1R1, PRKAR1B, BEX2, SH2D4B, C1QL1, CCNT2, HOXD1, COX5B, ELOA,
VMA21, CHCHD7, NOXO1, NR0B1, TWNK, LAPTM5, GRPEL1, CGB7, TXNDC17, NQO1, ORMDL2, HAP1, TM4SF1, PTRH1, STC1, ZACN, BLOC1S1, RPL23A, THBS3, MYLIP, WDR24, FAHD1, PLXNA1, DNAI1, BTG1,
RBM15, PPP1R3F, GSTT2, JUN, CRYM, CSF3, QTRT1, SLC25A21, TMEM158, NPTX2, LBX2, MOGAT1, TKTL1, YPEL5, ATP6V1G1, CATSPERG, TOLLIP, EEF1B2, TMUB2, DDA1, HSPA5, BSG, NPW, RAMACL, SERPINA1,
UQCRFS1, CYP4F2, GASK1B, TERT, RPUSD2, TP53INP2, SETX, KHDC1L, RPA3, INKA1, TPBG, PRH1, MBD1, GTF2B, COX7B, PLAT, IL1RAP, EIF5A2, RPL36AL, DEDD2, TSPAN3, OGFOD1, CRISPLD2, CIB1, PLK5,
ORC6, MMP1, FBXO32, NDUFA1, BMP2, SLC25A4, TEPSIN, RPS13, TMX4, GRWD1, IRF1, RPL36A-HNRNPH2, TCEA3, EIF3I, GLB1, BTN2A1, NAA38, GOLGA8B, ARSA, IFI27L1, PSMC3, RPS12, DLL1, PLA2G4C, LENG1,
NTF3, IL4I1, DCAF13, NDUFA9, CCNO, ROMO1, BAG4, NATD1, RSRP1, NR1H2, ADAMTS6, TOMM70, ZNF367, MFGE8, TLNRD1, E2F3, ARG2, ROM1, FAHD2A, INTS6, BPGM, IFT27, POP5, NPY1R, LRRC38,
CRLF1, KITLG, TNFAIP2, ETFB, ALAS1, SPCS3, SP6, F12, SUPT6H, MAFA, PTRHD1, GNPTG, EDEM1, EEF1G, WHRN, BFAR, RBM42, DOLK, LPXN, EIF1, PLEKHB2, PDGFC, ACOT7, PSMB8, EGFLAM,
ALKBH6, STX5, RAB5IF, SLC35C1, PET100, SDCBP, NDUFB11, ZNF419, CDIP1, CDC37, CEBPZ, MAP3K11, BEX4, LGMN, TMC8, RBBP6, EED, CPEB4, BRD2, APOE, ZFP36, TIMM10B, GOLT1B, GANC, WSB1,
ID2, TOP3B, PSPN, GCH1, FSTL1, GPS1, MESD, SEZ6L2, RNASEH2C, GSG1L, TPRN, OLFM1, SLC10A3, MYH16, UBE2L6, HSBP1, BCL6, CTSZ, VDR, TOM1L2, CD164, SERINC1, AKT1S1, SCG2, PPP1R35,
ANGPTL2, DHFR, NRIP3, FBXL12, PHF5A, SLC31A2, STK17A, RPL35A, BLOC1S4, DNAJB11, ID1, IDH3B, RND3, SF3B6, UTP14A, SUCLG1, FMC1-LUC7L2, FBRS, PYCR2, ADRM1, NINJ2, COL8A1, CTNNB1, ARHGEF37, ANKRD37,
CA2, ATP5ME, SRSF5, ITGB5, ABHD11, TPRG1L, IDH3G, APOM, HTRA2, SEMA6C, ACRBP, ESRRA, KIAA0040, MAP3K3, EXOC7, SPANXA2, SSTR2, SLC3A2, EAF1, ULBP2, VCPIP1, VGLL3, KATNB1, SMIM29, KREMEN2,
VDAC2, COL11A2, SAA2, ITGB1, ICAM1, ZNF749, TRIB1, ANKRD42, YARS2, ADPRHL1, ZNF446, SMARCD2, CD83, NDRG1, ERP29, ADAM11, SLC25A52, BCAM, HEY1, RPL38, IFFO2, ASS1, DHX33, ORAI1, GPATCH2,
COG3, SYCE1L, MORN2, THG1L, UBALD1, ASMTL, TIMM21, EXOC8, ATP6V1D, MRPL21, ADCK5, SLC16A3, METAP2, GJB3, RICTOR, PSTK, TYSND1, EMC7, MORC3, LRATD2, CREG1, ST14, ZNF669, IER2, REEP5,
NRL, TOX4, BET1L, SNX5, HHATL, ZNHIT3, SLC4A11, NKD1, CBX4, VWF, ERCC1, TNFAIP8L2-SCNM1, EIF5, THAP10, IFT20, CYB5R3, SLC19A2, SERTAD2, ZNF703, CCDC59, EGLN3, GRIN2C, SF3B2, UMPS, PPT2,
MACROD1, ERVMER34-1, B9D2, ITGA5, PRKCSH, NUS1, FZD5, IRGM, GRIN2A, CYBRD1, LTB4R, IL15RA, FAM229A, SLC17A7, SDF4, MPV17L2, RUVBL2, EIF3G, CCNG2, TWIST2, MCOLN1, IL1A, NEFL, CALCOCO1, OSTC,
ZSWIM8, ZNF707, RGPD1, ELP2, MYL12A, PHF24, CSKMT, LHFPL3, PCID2, HLA-F, SLU7, MAMDC4, RFPL4AL1, ATP2A1, ZNF224, ANKZF1, UQCRH, PNRC1, MDK, BEST4, SUPT7L, DDX28, MXD1, MELTF, ACTG2,
TLR4, TMEM259, TRIM21, RGS4, CARD19, CCDC63, TRAF1, PCDH7, SULF2, NFKB2, HOOK2, NLRP4, GRID1, NCAPG, CPE, DHX37, DBR1, ZKSCAN5, RGS2, SCN3B, ZNF668, ITPA, PTPRK, FBXL6, TAF1C,
NEFH, GFRA1, HECA, CREB3L4, RBM48, PSMB5, CCDC8, SUGCT, RHBDD3, MRPL53, RFPL4A, CCDC51, SALL1, FBH1, DEPP1, WDR81, PRR22, KIF13B, MAP3K21, CHPF2, MSX2, GABARAPL2, EN2, SYVN1, DCP1A,
SLC26A11, LAMC2, CACTIN, C5orf15, RPL9, COX17, TINAGL1, KRTAP3-1, PDLIM3, PML, BCAP31, RAPGEF3, SESN2, IL11, GPANK1, FXYD2, TUBGCP6, SMIM14, HSPA2, BCL2L11, GLB1L, LAMTOR2, DPP7, C6orf132, TRMT1L,
ZNF830, TMCO1, ANKMY2, LAMP2, DPH2, NR2C2AP, SLIRP, RIC3, TNFAIP3, F8A2, SLC39A9, FBXO30, FAM53C, LSM1, AKR1C3, C6orf52, MAX, DDX5, PEX16, PMM1, MMP28, NAT8, COL6A1, CCDC86, SMOC1,
ZNF165, MASTL

Decreased expression (3875):
TUBB, CISD3, DTYMK, DHRS2, LSM10, COTL1, EIF4EBP1, TPM1, GNB1, CENPM, AP1M2, MRPL12, KCTD20, VPS4A, TPX2, ACBD6, FES, TANK, STARD3NL, TXNL4A, HDGF, DEF8, SYDE1, GABARAP, TFDP1,
PKIG, NCKIPSD, PDXK, SRMS, RAB34, PTPMT1, COMMD7, PCBD1, PYCR1, HRNR, DAG1, JPT2, MRPL57, ATP5MC2, SCD, SRSF9, VPS28, JTB, FAM168B, SNRPA, ARF5, CCDC85B, MICALL1, JUND, ZNF580,
TEDC2, HNRNPD, TIPE1, NT5C, CDK4, HDLBP, KRT80, RRM2, KRT81, AURKB, RING1, RGS19, HAX1, MT1E, EIF6, PHF19, TRABD, CHD4, SCAP, DNAJB2, DGKZ, PHLDB1, NSD2, USP22, CERK,
CCDC9B, KXD1, NT5C3B, BCKDK, NFIB, CDCA4, DHCR7, MAPK12, MPST, DDX17, MTHFD2, FHL2, YBX1, LAGE3, MYEOV, MED22, IFT22, NME3, MCM3, SNX17, CCDC107, PSMG3, SFXN3, DNAJB1, CSE1L,
ARPC1A, DUS1L, ATN1, LRRC20, EHD2, LSM2, TGFBI, UBE2D4, HJURP, BIRC5, ANAPC11, NHP2, TGFB1I1, TTLL12, VDAC1, ERI3, RPS3, CHST10, RBM14-RBM4, CBX2, PPP1CA, RNF187, NF2, SLC39A3, SSRP1,
YDJC, RNF115, BAZ1B, ABLIM1, SLC12A7, LAMTOR4, IFT52, UQCC2, CAV1, NME6, ZFAND3, CAPN2, TSEN15, RPS7, RPL5, BCAT2, PUSL1, AURKA, INTS14, FAF1, CENPF, ANTKMT, HSPBP1, SIRT2, RPL34,
KRT10, CMTM3, TXNRD2, CAMK2G, MRGBP, PTPRF, XPO6, ASPHD2, SRI, MPRIP, RNF220, CSK, DNAJC9, NDRG3, TMSB4X, TRIM16, TNNT1, DNAJC5, VEZF1, MYH9, RANBP1, MCRS1, HNRNPA2B1, RPUSD1, UBAP2L,
CCNY, PPM1F, DUS2, ADD1, NLE1, BABAM2, ACSF3, MAP4, PARP2, SFPQ, CCNI, NR2F6, CDKN3, TCF7L1, TRAP1, IRS1, MRPL30, KPNB1, STX10, SRRD, MED8, HUWE1, NRM, SMARCA4, GSDMD,
ACTG1, JPT1, SLC25A10, SZRD1, TMEM14B, CENPN, RHOA, EDN2, AAR2, MAPKAP1, XPO5, CDC42, NDUFB10, MELK, TRAPPC3, SH3GLB1, MIEN1, CEBPG, SRSF3, TRRAP, RNF216, TRIO, POLA2, MRPS2, CSNK1E,
PDLIM2, CNOT1, LSM4, LMNB2, KRT75, BUB1B, RFLNB, SH3GL1, DVL1, BCL7B, SMG9, TWF1, TMEM98, SH3BP4, FSD1, LUC7L, RSAD1, ICMT, REPIN1, PDLIM1, MECP2, UBE2C, IRAK1, UROS, ZDHHC4,
MYBL2, ZNF32, POGK, MYO1E, BOLA3, SLC48A1, RPS19BP1, ERG28, PCBP2, LMCD1, PDAP1, DECR2, PHGDH, RAD23A, CNN2, URGCP-MRPS24, MARCKSL1, PSMG4, C8orf82, DDX11, PITPNA, MKI67, KDELR3, TOMM34, BMS1,
GET4, ASAP1, THOP1, DPH7, SPG21, TRIB3, RNASE3, NDUFAF8, PMEPA1, CSRP1, MKS1, CBY1, FRMD5, ANXA11, NPLOC4, HDAC11, LPCAT1, HNRNPA1, THY1, EDF1, SMAGP, MAPKAPK3, CDC123, PRKDC, MPP2,
UBE2R2, TNIP2, ACTN1, CBX1, UBE2I, NAT14, RRP1B, USP14, TRPC4AP, C22orf39, POLR2J, CALM1, R3HCC1, TGM2, KCMF1, ST6GALNAC6, TACC3, COA4, INTS5, PPM1G, PAFAH1B1, MTFP1, SUV39H1, ZBED11, NOP53,
PFN2, CSDE1, RPLP0, LSM7, PAFAH1B3, RPUSD3, HSPA8, NONO, CSDC2, NCS1, OSBPL10, TUBG1, PACSIN3, HDAC1, CDCA8, ARRB2, POLR3K, RAPGEF1, PTMA, PDZD2, IFRD2, LPCAT4, RALY, ACOD1, BOD1,
TOP2A, HOMER3, HNRNPA3, DKC1, MISP, KTN1, CHLSN, TCF19, SKI, EHMT1, SUMO2, JRK, CAP1, IL18, SMARCB1, RPL32, CYB5A, NAT10, NME4, ANKRD11, RETREG2, SFXN1, SLBP, DPEP3, TMEM177,
STK25, WWP2, PCBP1, CARHSP1, ZDHHC18, ZCCHC24, SMYD2, HDAC7, PDCD2, DIPK1B, MTG1, ELOVL1, GINS2, ELAVL1, RNASE1, MCRIP1, PSRC1, ERH, SPATS2, HMCES, CLTC, AIG1, ACACA, TEAD2, CTBP1,
RCC1L, TNS3, GSTO2, SKA1, EIF2AK2, TPGS2, CENPX, GIPC1, PNPLA6, ACTR2, DNMT1, CMSS1, ILF3, NNMT, ECI1, DTNBP1, TSEN34, USP5, CTDNEP1, HSD17B4, MPG, SUPT20H, LAMTOR1, SLC35D2, LOXL1,
RBFOX2, SIPA1, CHRAC1, TTL, MYH10, SSU72, SNUPN, CNOT11, ANAPC16, NADK, FOXRED2, ARFRP1, GTF2IRD1, MCUR1, GTF3A, HNRNPAB, PPP6R2, RPL22L1, MOGS, GAMT, DNAJC1, DBN1, NUCKS1, CANT1, CAPZB,
NIPSNAP1, GOT2, CKAP2L, TBC1D20, DNAJC19, RPL18, SSNA1, YWHAQ, IVD, PPP1R26, NDUFAB1, IAH1, APEX1, RAB15, PALM, OBSL1, ZNRF1, GNAI2, HRAS, MROH1, NACA, TTC38, NUDC, CCDC85C, ANXA10,
PINX1, RNPS1, ABHD16A, PTGES2, PRPF8, RRAS, TECPR1, LOXL4, SIPA1L1, ZFAND2B, MORF4L1, UBE2J1, CTIF, ARPIN-AP3S2, SH3GLB2, HNRNPUL1, PLK1, NAE1, UBE2E3, AP1M1, NIPSNAP2, FAM50A, SLC29A1, SYNGR2, LPIN1,
EXOC3, UBAC1, PARL, IDS, MVK, ALDH18A1, PLCXD1, QPRT, ANAPC7, B4GALNT4, NEK6, BRD7, MAP4K2, RHOBTB3, UBE2S, PRC1, LETM1, CDCA7L, PNMA6A, SCRN2, CCDC167, CLMB, FANCG, UCP2, FOXS1,
RMND5B, RBFA, EI24, BRK1, ID3, CFDP1, CCNB2, DPYSL3, FAM229B, RBMS1, CRYAB, LARP1, MRFAP1, ITM2C, USP25, NFKBIA, MANEAL, COA3, STUB1, STIL, ADGRG1, HACD3, TRIR, CIAO1, SNRPC,
NEIL2, ERBB2, HDGFL3, HDDC2, MARVELD1, SSR2, DYSF, SAE1, DDX19A, RAI14, SENP3, MAP1B, PPP2R2D, HNRNPR, SMAD3, S100PBP, VEGFB, VIM, EXT1, PSAT1, LIMS1, ZNF219, CAMK1, PRMT2IP, CLTB,
INTS11, TRIM44, KIF2C, CTBP2, PALLD, NUDT2, TXNRD1, PXMP2, MUSK, CTDSPL, MRTO4, RRP36, KLHDC3, SPATA33, AAGAB, CYBC1, FAM3A, CLSPN, EZR, SYNGR3, PHB2, SMARCC1, KRT18, ENTR1, PAQR4,
IPO7, WRAP73, STMN1, TSPYL5, UBE2L3, CNDP2, ANKRD54, SSBP4, CFH, RPL10A, NAXE, FAM114A1, GLIS2, TCEA2, RELA, ACTR1B, BCL7C, CCNQ, PMF1-BGLAP, TOMM20, DDX27, ADAR, WDR76, SRGAP2, PCBP4,
AKT2, VARS2, NPM1, AK5, C15orf61, MLLT6, WASHC5, TTC23, RPL7A, AMDHD2, MAPK1IP1L, PGAM5, FADS2, VPS45, TELO2, CEP85, SMIM44, ANKS3, MAGED4B, SYTL3, PRPF19, PACSIN2, NUP62, PKMYT1, SLC2A4RG,
TMEM9, MTHFD1L, SLC20A1, VOPP1, XPO1, ANKRD52, MRPS18A, PSMG2, TEX261, UBTF, CDC34, C19orf12, EIF2AK1, ERBIN, MAGED1, NCOR2, AKR7A2, PPM1M, DYNLRB1, TRPM2, SS18, RRP7A, ARAF, AKIP1, FXYD6-FXYD2,
MAP3K20, PDXDC1, SNRPB, CS, GRK6, SET, KIAA0930, FANCA, SYTL1, FBXO7, NT5DC2, UBL4A, TIMCC, TFG, GTF3C2, COA1, FDFT1, SNX12, TACR1, CYTH3, MAPKAPK2, VPS72, RCOR3, UBE2F, MTHFD1,
SCO2, ARPC4-TTLL3, NOL12, PXDN, DOCK6, FBXO9, TMEM230, FAM111A, N4BP1, AP1S1, EEF1A2, ZNF740, IMMT, UBE2Z, AFG3L2, SNAPIN, ACO1, KRT34, MRPS34, BAX, SEC13, FITM2, ORAI2, CLNS1A, NAP1L4,
PROSER2, ZNF581, DGCR6L, GSTK1, ALDH3B1, TIMM17B, ANP32B, VPS26A, SLC7A5, BANF1, C6orf136, SVIP, FADD, TEF, ZSWIM7, CSNK1G2, CCDC102A, ANKRD39, CHCHD2, SYNPO, CYFIP1, RANGAP1, SH3RF3, KIFC1, LIMS2,
NRBP1, ANAPC15, PAPSS1, VPS8, NRDC, TYMS, RBMS2, PARP1, MTERF4, OIP5, SF3B3, ARHGEF19, FAM241B, MSMO1, UCK2, DNPEP, RNPEP, RPS6KA4, PPP1CC, RAB43, RPS8, TMEM97, COPZ2, NUDCD3, COA6,
B4GALT5, VAMP7, NAP1L1, SLC35B2, ZNF511, C1orf53, GID8, CALR, MANBAL, CCNJL, C9orf78, GSDME, FTO, KHDRBS1, SRP72, PLPP4, IPO9, KIF4A, MAZ, PODXL, CISD2, DEK, LCMT1, EMD, CNN1,
POLR2E, LDHA, HDGFL2, FAAP100, HMGXB4, SERPINB6, SNRNP25, RAB32, ARID1A, DLGAP4, TMEM219, B9D1, HSP90AB1, ZNF691, JMJD6, PRAME, STYXL1, URGCP, CKLF-CMTM1, EIF4E2, CDKN2C, MTA3, SHMT2, LMNB1, DDAH2,
NELFA, FLYWCH2, FKBP4, FAM171A1, POLR3C, TRIP13, KIF3C, GPT2, HGS, TMEM138, MRPL9, PEA15, RBM12, PLEKHG3, CPSF1, CUL4A, PIANP, ACTR1A, PDLIM7, ANXA7, CCDC152, SEPTIN9, TXN2, RWDD1, KHSRP,
LRIG3, SDHAF3, NKIRAS2, RAB8A, MAP2K2, SERTAD4, CYREN, PLEK2, EFR3A, SMC5, CCNA2, TTLL4, UBE2M, SGPL1, AP5B1, ANXA6, KIF18B, LAYN, DNPH1, FOXP4, KLHL36, TPTEP2-CSNK1E, ECHS1, RAI1, SPTBN1,
VAPB, ANKS6, PLEKHJ1, SEC22C, PDPN, HRCT1, CDC20, GFER, TRIM28, ANXA8L1, SUOX, TSPAN5, INO80E, FOXK2, ARPC2, PIP4K2C, TRADD, NOB1, SERPING1, ZNF428, FBXW2, CLN6, ZNFX1, SPECC1L, DCBLD2,
METTL26, CHMP1A, CENPH, PDCD5, VAMP8, CDC16, USP39, TCOF1, WDR5, CMC1, TMEM184B, ZSCAN2, EIF2S3, PQBP1, EIF3J, STAT5B, CINP, USP9X, PKN1, RASSF7, MRPL3, RUNX1, GDI1, MRPS26, DAPK3,
ITGB1BP1, RGS10, PRNP, SORBS3, LSM14A, SPEG, GDI2, PABPC4, RXRA, RAD54L2, CENPB, BRD9, LIN7B, GMPPB, LARP6, MTCH2, FKBP9, TMEM126A, GTPBP2, DENND5A, SNRPA1, GPS2, NCAPD2, ATL3, LRSAM1,
PPP1R14B, MIF4GD, FAM168A, FRMD8, ERAL1, RNF166, HSDL1, ARHGEF40, C1orf198, MTLN, CCM2, KPTN, CRTAP, TXNL1, BRD3OS, ZDHHC16, SLC25A5, TBL2, RBP1, CNBP, LDLRAP1, CMTM8, CZIB, PPP2R2A, AFDN,
NXN, GALK1, RTL10, AP2S1, VKORC1, NOL3, GEMIN7, TEAD4, TRMT2A, SUGP2, MBTPS1, XRCC6, SMARCD1, PER3, FBL, SREBF2, SH3BP1, RAB1B, ADGRD1, BLMH, PNPO, FASTK, NOTCH3, LSM14B, STRN4,
URI1, GATD1, RASL10B, DCPS, NELFCD, BMERB1, EP400, CKAP5, E2F4, COX20, PYM1, GNA12, XPC, CALM3, LRRC14, ENTPD4, NDUFS8, KRI1, OSBPL5, EPB41L1, VHL, ATF7IP, PTPN14, PIGU, TCHP,
GTF2E2, C5orf24, CLCC1, SDR39U1, TUBGCP3, OGG1, RAD51D, CERS2, SLC25A23, SSBP3, MAGEA1, KAT8, RIPOR1, LMBR1, CCT4, PRR11, RBMXL1, RALA, AMZ2, ARFIP2, PPP6R3, HEBP1, TRAF4, IMPDH1, MSANTD3,
TIAM2, FIS1, SEPHS1, SPACA6, EEF2, METAP1, POLR2I, NFYC, SMIM26, BOK, MIER2, FKBP1A, MTOR, RTL8A, JOSD1, E2F1, MRPL14, RNF144A, TRMT61A, UBXN2B, TBC1D22A, OSBPL2, RAB4A, CLIP4, CHURC1,
ZNHIT6, PPP3CB, SNRNP70, SPNS1, SLC19A1, STAU1, GNPDA1, PLEKHM2, SELENON, PAFAH1B2, TMUB1, NFATC2IP, CACYBP, SIGIRR, PTTG1IP, C19orf25, PARK7, GRHPR, KMT5B, ABHD14B, MCM7, IFT38, NDN, AHNAK2, ANAPC5,
TMEM109, QSER1, ARSI, NIBAN2, IMPDH2, CEP250, SMCO4, GLI2, FKBP1B, TMEM222, TAOK1, SPATA2L, SMIM12, SHCBP1, UCK1, RAN, SORD, TBC1D1, ASPSCR1, CHMP4B, AKT3, IKBKE, RAB10, UBE4B, CEP76,
SNX21, KCTD14, PAICS, AAAS, CFL2, STK40, NDUFS2, EPB41L2, SDC3, HERC2, GLO1, YWHAH, DDX41, NAA10, ARMC6, UBE2D2, SF1, APEX2, KNSTRN, CALB2, BLOC1S6, BAG2, NTHL1, FZR1, ARMC7,
TNRC18, PTGES3, ZNF664, TUFT1, RPP30, FOXJ2, PITPNB, VAPA, PGM1, TBC1D2B, UBE2V1, S100A10, AP3S2, ABI3, CDA, UBE2J2, PLBD2, EIF4B, A1BG, BCAS4, NCAPH, MIURF, NRSN2, ANP32A, DAZAP1,
MT1H, SMAD5, PET117, NPRL3, DGCR8, ZBTB45, SAMD11, PATL1, SRSF1, SLC39A1, MCCC2, ARL4C, COMMD4, RECQL4, CHAF1A, ARF1, ORC5, MLXIP, SYNGR1, SAFB, LZTR1, SPATS2L, IGF2R, PDCD11, RP9,
GCC1, KLHL42, RNASE12, TCAIM, PRRC2B, MAPK3, GNG5, USB1, CHAMP1, SUN1, SPSB3, AACS, MADD, DCTD, RILPL2, FN3KRP, KANSL3, FXN, SH3PXD2A, PWWP3A, SMYD5, TIMM44, PIF1, FANCD2, UQCC3,
RABGAP1, SPSB2, PCLAF, FASN, ILKAP, PRR5L, TFE3, PLCB3, SLC5A6, INPP5J, GSTM4, ZMIZ2, OGFR, AUNIP, CETN2, UNC119B, RAB14, NIF3L1, PRXL2B, STARD8, PBRM1, DNAJC8, GXYLT2, HPS4, HAGHL,
SYNGAP1, BOLA2B, NCK2, TBC1D13, RTF2, MYPOP, HNRNPK, TLCD5, ABHD10, OCEL1, EEF1A1, MYO18A, SMIM10L1, SIVA1, MKKS, GIGYF1, SOX12, THAP12, HENMT1, PSORS1C1, PKP2, RNF7, VPS33A, SLC9A3, SERBP1,
CACNB3, SLC25A37, AOPEP, MSL1, LYPD1, GPAT4, ARL2, TLN1, GMDS, HNRNPC, ACOT9, POLL, TRAF3, TPD52, ZFP64, MMP24OS, DYNLT1, MAP4K4, TRAF7, PDE4A, TRIP10, ALG1, KAT5, UBAC2, C1orf216,
PRPF40B, GNPTAB, PPCDC, HSPD1, TMEM106C, CENPV, YLPM1, HIBADH, TMEM39B, TRIM37, JMJD7-PLA2G4B, TGM1, ASXL1, HDAC3, RPL17-C18orf32, PPFIA1, PPP2R5D, KDM1A, FYTTD1, ELAC1, TEAD3, BABAM1, KCNJ3, C17orf58, CYB561,
ZMYM3, TRIOBP, EID1, NDUFAF6, MEAF6, MDP1, STEAP3, PFDN1, SFR1, CBX8, ATRX, FAM222B, WDR70, EARS2, SLC35F6, ENAH, PCGF5, INPP5F, COA5, KANK2, EIF2B3, EIPR1, PRKRA, HP1BP3, CKLF,
AGAP3, GGNBP2, EWSR1, FUCA2, OTULIN, MIS18A, CDH4, HSPB1, KLHDC8B, RBMX, TCP11L1, MBOAT2, CHCHD1, NAA40, KIF11, ENTPD6, PACS1, C1orf21, RRAS2, TBC1D24, PKP4, WTIP, PANK4, ARHGEF39, SLC25A11,
TP73, RHNO1, DDX46, KEAP1, TIA1, SCRIB, WDR18, ARHGDIA, PLD2, EIF2S2, NINJ1, BIN1, MIGA2, INF2, MXRA8, RAB31, DHODH, QKI, IQCE, UBA2, NABP2, ZNF496, FAM219B, YBX2, NUB1,
ADGRE5, TMPO, C11orf71, NELFB, DELE1, AMFR, PCNX4, SPRYD3, ITGAE, CEP55, TSPAN31, HEMK1, KIF7, E4F1, CSNK2A2, TBC1D10B, CTU1, SMIM20, MRPS10, CCNF, YEATS2, SSC4D, ZNF787, RPS6KB1, CC2D1B,
CPA4, ATP9B, PPIL1, RCCD1, MT2A, CDK10, SRSF2, FNBP1, KNOP1, PHC2, GALNT17, CDK14, EGLN2, DHX9, VPS33B, MRFAP1L1, COMMD2, SNX18, STK38, PHF20, MVD, SLC6A4, FAM162A, PAXX, EXOC2

Gene list: AC-35-CK01_10uM
Dose=10uM, Mitonafide (Novartis, 327044)
Link: https://pubchem.ncbi.nlm.nih.gov/compound/327044
